RUNX2_NULL MUTATION_GDS2184_719_mouse_Embryonal bone (MG-U74A)
Mus musculus (genes given as human orthologs), Harmonizome dataset GEO Signatures of Differentially Expressed Genes for Gene Perturbations

Study: GDS2184
Link: http://www.ncbi.nlm.nih.gov/geo/query/acc.cgi?acc=GDS2184
Set type: gene perturbation
Association: gene-gene associations by differential expression of gene A following perturbation of gene B
Measurement: gene expression by microarray

Increased expression (213):
GRK2 DDX3Y PNRC1 PLA2G10 PHF23 ADGRE1 NUMA1 COX4I1 APCS CORO1B LGI4 ZBTB12 FHIT CDIPT TBR1 USP34 RNF112 TGM3 CREG1 SLC10A2 HRH2 SCAND1 GET3 UBL5 GABARAP
ELAVL3 LENG8 CRYGS BMP10 VAMP1 TBL1XR1 PRR15 KCNC1 TENM2 ESRP1 LIPA CDH16 DLAT COL11A2 WNT3A OSTC HCN1 MOB2 TEX9 GUCY2C DYNLT1 PSMB2 KLRD1 CHPT1 HNRNPK
SLC5A1 PTPN20 ANXA6 DPM1 SFTPB CTNNBIP1 CHRNA6 ABCC6 PDE1A PGK2 CALCRL MRPL21 MEF2B ACVR2A MED12L NDC80 RYR2 DDX19B MAP3K4 MSH5 XRN2 HSPA14 OR2H1 MARCO GJA8
VAMP7 STRAP CCDC93 CCNA1 NUDT9 DIO2 ZNHIT1 PHTF1 ACSM3 UNG FRG1 PSMA3 SLC25A3 DNMT3A NPTX1 APLN SDCBP SLC30A5 ZNF281 GPR37 IDO1 WNT4 IL12RB2 TRHR RELB
KRT72 TANC1 CR2 SLC3A1 GZMM UBE4B ETFB CCNE2 SYK SEC22B B3GALT6 USP25 ABHD5 KLKB1 EDN2 BHMT2 RALBP1 RB1 HELLS F2RL2 TTC4 SNTB1 GCSAM PRKN ELOVL3
RAP1GAP ASAH1 CFDP1 KIF3A PDHA1 CDX2 FBXO3 ENTPD1 SELENBP1 RGS19 AREG HSF1 ACAP1 PRPF38B CHIC1 UBE2H HNF4G SELENOF TOX4 EFNB2 LAP3 ILF3 PHB1 HP SLC22A25
CD72 TSPAN8 DNAJC2 EPO PHKB FCER1A BRD8 CLDN11 PLD3 GABRG2 MIF HYAL2 UFM1 IBTK MTOR CH25H CRYGC CCR3 MYH2 ABT1 HSPE1 XPA NEUROG2 EPB42 FGB
PRF1 COCH BIN1 CES3 ACE2 NKX2-2 C1QC VRK1 PTCD3 MR1 KMT2E ZXDB ACVR2B ATG13 LAG3 XIRP1 LOC81691 TAOK3 ZSCAN12 IL1RAP CXCL13 BCHE MARCHF5 PIGT GREM2
KLHL21 EYA4 METAP2 IL12RB1 BLM WDR82 MXD4 FMO5 S100PBP GBA2 GDPD3 FOXD4 CCKBR

Decreased expression (269):
DNA2, FER, DRAP1, NACA, THUMPD3, CCNT1, PLAUR, RAB35, SHF, LILRB4, PTGER2, LRP5, WNT5A, EMP2, DPPA4, NR1H3, VKORC1, HPGD, CHRNA1, MAP3K6, ZFP2, FOSL2, HTR1B, BMP8A, LHX3,
SLC19A1, NR5A2, SLC22A23, SH3BGRL2, AQP4, SLC16A7, RETREG2, PRKG2, PCSK6, ANXA5, MYBBP1A, GOLGA7, SLC35H1, DMP1, LRWD1, CP, VDR, CACNA2D3, ITGB3, SCIN, NUB1, ENTREP3, RASGRF2, PCLO, EIF2B5,
F5, AP1AR, GNAZ, RNF114, BTC, CDK5R2, FNDC7, PERP, AZGP1, CPSF4, NEUROD6, MBD2, RABEPK, AMBN, TGFB1, NCF4, FZD6, B4GALNT1, EPHA2, DDX3X, ROPN1L, DAZ2, ANTKMT, GADD45G, DLX6,
SPP1, PAWR, SLC6A15, C1QTNF1, GALNT4, BPIFB1, NCAPH, HCK, ACRV1, WDR1, GPX3, MYOM1, SOWAHA, HMX3, TBX3, GBP4, TXNDC17, XRCC6, NUP35, PDE6A, TMEM59, FABP3, CDKN1A, JUP, SH3BP1,
MMP2, SLCO3A1, HES2, CFH, DNAJC3, PLCG2, SLC10A3, KCNJ3, ARHGAP29, MMP13, FAM8A1, NRL, CHCHD10, TGFA, THY1, ASRGL1, NPEPL1, SNN, GALC, DPYSL3, CNTN4, SPRR3, PAPOLB, EXOSC5, CFAP184,
IST1, GFRA1, HGF, TSLIG3A, GLYR1, HTR1A, MAN1A1, CD3D, DLX3, FKBP4, PKHD1, LOC728392, TAF1C, SLC4A8, KLHDC2, MYO1E, UNC119B, ENTPD5, TMEM168, NEUROD4, ZNF213, NTRK2, VAMP3, KIF2C, WDTC1,
GSN, YES1, ACOT8, ABCB1, NCAN, AHI1, PON2, CLPS, STRN, GOLIM4, FUT9, CBX1, HIC1, PSMA6, TMEM14C, SNCA, OTULINL, JMJD6, HSPA2, DKK1, COL13A1, DERL1, MMP9, NEO1, RHOA,
CASP3, ALDH1A3, EDNRB, PSMG2, SMDT1, GCM1, S100A4, NRDC, KCNA5, RHPN2, CD200, SH3D19, HTR1F, LNX1, GNAI1, PVALB, PTPN22, PTPN13, PTPN11, SH2D1B, CLTA, SEMA4D, DNPH1, LEPR, SERPINF2,
GNPTG, CTSK, NCR1, RBM22, KRT16, GTF2H1, TIPARP, UPK3B, IL6, IGF2, TAC1, GART, PLTP, CSF2RA, CFHR1, SRP14, AP1M1, FST, IBSP, CBX7, VAV2, RBL1, COMMD1, SORD, STRA6,
GALNT6, GUCY1B1, FAM220A, CDK4, SERPINH1, ZDHHC14, ATP11A, ALPL, YJU2, SLC9B2, WAS, OMD, PRKCZ, GPR137B, PTPN6, PNLIPRP2, NME1, MNS1, PSMD9, LUM, CACNB2, GRB7, DLX5, ACSL1, BMP6,
ABCD1, HSF2, SCD, GABRA1, PTH1R, PPP6C, OLA1, TMED2, SPTA1, CXCL10, HESX1, SNX10, LIPC, RBP2, NPNT, SLC7A7, MFGE8, ZNF706, SERPINA12
